Organism: Homo sapiens
Source: Enrichr library LINCS L1000 Chem Pert
Set type: genes differentially expressed after treatment with a drug or compound
Resource: https://clue.io/

Up-regulated or higher (30):
- MOCS2 (molybdenum cofactor synthesis 2)
- NUDT21 (nudix hydrolase 21)
- ZKSCAN4 (zinc finger with KRAB and SCAN domains 4)
- TG (thyroglobulin)
- UBAP2L (ubiquitin associated protein 2 like)
- KIAA0894
- BRD3OS (BRD3 opposite strand)
- AAGAB (alpha and gamma adaptin binding protein)
- PDE4DIP (phosphodiesterase 4D interacting protein)
- CCND2 (cyclin D2)
- DBI (diazepam binding inhibitor, acyl-CoA binding protein)
- KCNQ2 (potassium voltage-gated channel subfamily Q member 2)
- ZZZ3 (zinc finger ZZ-type containing 3)
- TNFAIP8 (TNF alpha induced protein 8)
- IGHM (immunoglobulin heavy constant mu)
- CDK16 (cyclin dependent kinase 16)
- ZZEF1 (zinc finger ZZ-type and EF-hand domain containing 1)
- CYP2A7P1 (cytochrome P450 family 2 subfamily A member 7 pseudogene 1)
- OGT (O-linked N-acetylglucosamine (GlcNAc) transferase)
- ZNRF4 (zinc and ring finger 4)
- ALG12 (ALG12 alpha-1,6-mannosyltransferase)
- IGFBP1 (insulin like growth factor binding protein 1)
- ATP2A3 (ATPase sarcoplasmic/endoplasmic reticulum Ca2+ transporting 3)
- ADH5 (alcohol dehydrogenase 5 (class III), chi polypeptide)
- KLHL26 (kelch like family member 26)
- TJAP1 (tight junction associated protein 1)
- PYY (peptide YY)
- GYS1 (glycogen synthase 1)
- MLEC (malectin)
- BCL10 (BCL10 immune signaling adaptor)

Down-regulated or lower (26):
DCTN3 HLA-DMA ASIC2 ABCC3 FDFT1 DSG2 PPIL2 CENPS SPEN GART P4HTM COG7 APBB2 BAG4 SH3BP5 COBLL1 IFNA2 NUP62 AP1M2 HOXA10 CDKN2D DNASE1L1 AKT1 NRAS LINC01565
LHX2

Gene list: CPC014 PC3 6H-BRD-K50140147-10.0
